# Vinblastine (sulfate)_HepG2/C3A

Organism: Homo sapiens
Source: Harmonizome dataset Tahoe Therapeutics Tahoe 100M Perturbation Atlas
Set type: drug perturbation
Association: gene-drug perturbation associations by differential expression of gene following drug perturbation
Measurement: gene expression by RNA-seq

Vinblastine (sulfate) perturbation in HepG2/C3A cell line (Tahoe Therapeutics)

Increased expression (100):
HIVEP2, PDLIM5, GBE1, DTNA, FMNL2, INTS6, PCBP2, CRIM1, HSP90AA1, SAMD4A, TNS1, VEGFA, FAM107B, PTPRM, KMT2E, ASCC3, ROBO1, CLIC4, P4HA1, TRA2A, HSPH1, ARIH1, PLOD2, RBPJ, QKI,
MBNL2, MYO6, GMDS, FAM13A, FHIP1A, MYO1B, SLC41A2, CCNY, SRRM1, RYBP, GLS2, CCNL1, BNIP3L, KIF1B, FKTN, EPS8, HSP90AB1, NABP1, P4HB, ZEB1, HELZ, CAMTA1, PSME4, ASXL2, COLEC11,
FOSB, UBA6, CHST15, PICALM, SERTAD2, PFKFB4, KYNU, ATF7IP2, ZNF451, ID2, HOMER1, DDIT4, RNF145, GRK3, NUP58, HNRNPA2B1, KDM6A, OSBPL8, ABCB1, MIMS1, BIRC3, ZFC3H1, KDM4C, ADGRG6, SPAG9,
USP37, DNAJC12, FBXO42, ABTB2, SORBS1, SLC11A2, RPL3, TLE4, KHDRBS3, ADAM32, ZNF638, RSRP1, AGAP1, RAB3GAP1, TEAD1, PLIN2, USP34, SHISA5, AKAP13, EPB41L2, ADARB1, ERN1, COPA, MCU, HMGCS1

Decreased expression (100):
- AKAP12 (A-kinase anchoring protein 12)
- IGF2 (insulin like growth factor 2)
- APOB (apolipoprotein B)
- TPT1 (tumor protein, translationally-controlled 1)
- FN1 (fibronectin 1)
- MT2A (metallothionein 2A)
- SERPINE1 (serpin family E member 1)
- GPC3 (glypican 3)
- GAPDH (glyceraldehyde-3-phosphate dehydrogenase)
- ITGA2 (integrin subunit alpha 2)
- TMSB10 (thymosin beta 10)
- ENO1 (enolase 1)
- TIMP1 (TIMP metallopeptidase inhibitor 1)
- TM4SF1 (transmembrane 4 L six family member 1)
- ERRFI1 (ERBB receptor feedback inhibitor 1)
- RPLP1 (ribosomal protein lateral stalk subunit P1)
- SLC38A2 (solute carrier family 38 member 2)
- NKD1 (NKD inhibitor of Wnt signaling pathway 1)
- IGFBP1 (insulin like growth factor binding protein 1)
- SERPINA1 (serpin family A member 1)
- ACSL4 (acyl-CoA synthetase long chain family member 4)
- RPS6 (ribosomal protein S6)
- RPS24 (ribosomal protein S24)
- RPL37A (ribosomal protein L37a)
- ZMYND8 (zinc finger MYND-type containing 8)
- RPL35A (ribosomal protein L35a)
- RPS8 (ribosomal protein S8)
- SERPINA3 (serpin family A member 3)
- RPL34 (ribosomal protein L34)
- GPC6 (glypican 6)
- RPL11 (ribosomal protein L11)
- RPS19 (ribosomal protein S19)
- APOA2 (apolipoprotein A2)
- RPS27A (ribosomal protein S27a)
- LOC112694756 (uncharaterized LOC112694756)
- FTL (ferritin light chain)
- RPS12 (ribosomal protein S12)
- ELL2 (elongation factor for RNA polymerase II 2)
- EHBP1 (EH domain binding protein 1)
- RPL23 (ribosomal protein L23)
- ITGAV (integrin subunit alpha V)
- RPL31 (ribosomal protein L31)
- STAT1 (signal transducer and activator of transcription 1)
- ITGB1 (integrin subunit beta 1)
- NPAS2 (neuronal PAS domain protein 2)
- PEG3 (paternally expressed 3)
- FRMD5 (FERM domain containing 5)
- RPLP0 (ribosomal protein lateral stalk subunit P0)
- GPAM (glycerol-3-phosphate acyltransferase, mitochondrial)
- RPS21 (ribosomal protein S21)
- MAML2 (mastermind like transcriptional coactivator 2)
- OSMR (oncostatin M receptor)
- DSPP (dentin sialophosphoprotein)
- DLC1 (DLC1 Rho GTPase activating protein)
- DDX5 (DEAD-box helicase 5)
- PLCB1 (phospholipase C beta 1)
- SPTBN1 (spectrin beta, non-erythrocytic 1)
- RACK1 (receptor for activated C kinase 1)
- RRBP1 (ribosome binding protein 1)
- VPS54 (VPS54 subunit of GARP complex)
- RPL12 (ribosomal protein L12)
- RPLP2 (ribosomal protein lateral stalk subunit P2)
- TPM4 (tropomyosin 4)
- RPL37 (ribosomal protein L37)
- TRIM26 (tripartite motif containing 26)
- CP (ceruloplasmin)
- SDC4 (syndecan 4)
- HSP90B1 (heat shock protein 90 beta family member 1)
- HSPA5 (heat shock protein family A (Hsp70) member 5)
- C3 (complement C3)
- MRTFA (myocardin related transcription factor A)
- KLF6 (KLF transcription factor 6)
- RPL26 (ribosomal protein L26)
- ATP1B1 (ATPase Na+/K+ transporting subunit beta 1)
- AMBP (alpha-1-microglobulin/bikunin precursor)
- ARHGAP5 (Rho GTPase activating protein 5)
- VCL (vinculin)
- RPL5 (ribosomal protein L5)
- RPL38 (ribosomal protein L38)
- EGR1 (early growth response 1)
- B2M (beta-2-microglobulin)
- CTSB (cathepsin B)
- RPS29 (ribosomal protein S29)
- ACTN4 (actinin alpha 4)
- RPS3 (ribosomal protein S3)
- EIF3A (eukaryotic translation initiation factor 3 subunit A)
- HIF1A (hypoxia inducible factor 1 subunit alpha)
- PTPRF (protein tyrosine phosphatase receptor type F)
- ACTG1 (actin gamma 1)
- BCL2L1 (BCL2 like 1)
- GNAS (GNAS complex locus)
- DNAH17 (dynein axonemal heavy chain 17)
- SCD (stearoyl-CoA desaturase)
- PTMA (prothymosin alpha)
- ABTB3 (ankyrin repeat and BTB domain containing 3)
- ARPC2 (actin related protein 2/3 complex subunit 2)
- ARHGEF18 (Rho/Rac guanine nucleotide exchange factor 18)
- RPS14 (ribosomal protein S14)
- IFI6 (interferon alpha inducible protein 6)
- FERMT1 (FERM domain containing kindlin 1)
